# Oligomycin-A

Organism: Homo sapiens
Source: Enrichr library LINCS L1000 Chem Pert Consensus Sigs
Set type: genes differentially expressed after treatment with a drug or compound
Resource: https://maayanlab.cloud/sigcom-lincs/#/Download

Up-regulated or higher (238):
ATF4, DLC1, NAV2, VEGFC, GABRP, CAPRIN2, MPST, PHLDA1, SOX10, SMURF2, STK17A, INHBA, CCNB1, MT1H, SFRP1, MPRIP, AKR1B10, RUBCNL, IGFBP1, APOBEC3B, MELK, ALCAM, CEP55, ITPR3, APOLD1,
ENOPH1, AKT3, SERPINB5, ANPEP, KLF2, SLC7A5, COLGALT2, HK2, RAP1GDS1, PLAT, RUFY3, EGR3, MALL, ENPP2, SEL1L3, DDX21, GRIA2, IER3, ATP8A1, UGT8, HMGB2, RAPGEF5, SERPINB2, LY96, MT1G,
DMAC2L, PHGDH, MYO10, FOXM1, TXNRD1, NEBL, HMOX1, SET, EIF4EBP1, FXYD5, CLIC4, VEGFA, HBEGF, HMGA1, SLC3A2, ASNS, MBOAT2, ELF5, NTRK2, MICAL2, SCG5, IFRD1, KCNJ15, F3, UBE2C,
INHBE, VGLL4, XPOT, TMEM158, TPBG, CEMIP, TMEM38B, TEK, CDC20, ERBIN, NMU, UCK2, RHOBTB3, GPX2, TGFA, HAPLN1, RAI14, RASA1, SLC4A4, PLPP2, MTHFD2, SYNJ2, ARHGEF2, ITGA10, SERPINB1,
FOSL1, HMGA2, CXCL12, GRB14, KCNN4, HSPA13, PSMG1, FOXD1, SATB2, PTX3, CALB1, POSTN, FYN, CEACAM5, CHIC2, NT5E, FST, FLNB, MOCOS, FHL2, CXCL8, QSOX1, RGS4, GTPBP2, RGS3,
TOX, SLC7A11, ITGA6, MAB21L2, SHMT2, EZR, CHAC1, PYCR1, SERPINE2, SERPINE1, TOP2A, CEP170, PAWR, TSPAN8, NETO2, EREG, COL4A3, IGF2BP2, TRIB3, CDC25B, WSB2, TBC1D1, ZFAND1, DDIT3, GALNT12,
DKK1, PDZRN3, SPRY2, CDC42EP3, BDNF, IGF2BP3, MYBL1, DPEP1, TCEA1, EMP1, ACTC1, GOT1, ANK2, SLC7A1, AMIGO2, RCAN1, NES, MMP12, PSPH, PRSS3, CEBPG, MACF1, RALA, LRRC8D, FGF2,
PTPN12, ADK, CA2, NET1, LARP6, ANXA1, PSAT1, TAOK3, STC2, P2RX5, TRIM2, POU2AF1, RAP1GAP, DDIT4, THBD, PLK1, CBS, PTGS2, LGALS4, TRAF5, GLS, TNC, TUBB2B, ICAM2, RTN1,
SLC38A1, PLS3, NEK2, NFIL3, GDF15, SLC1A4, PSIP1, SPINK1, GREM1, CD55, XBP1, AREG, SCCPDH, SPAG9, PHLDA2, HAS2, S100P, MET, MME, PCK2, RIPK2, GFPT1, PDGFRA, TIMM9, EXT1,
ITGA5, SMAGP, LCK, UPP1, DUSP5, DUSP6, AVEN, MGLL, TM4SF1, EIF2S2, TFF3, PDLIM4, JCHAIN

Down-regulated or lower (244):
AAMDC, AAR2, ABCF3, ABCG2, ABHD4, ACKR3, ACSL3, ADH1B, ADIPOR2, AKR1C1, AKR1C2, AKR1C3, ALDOC, AMACR, APOL1, APPBP2, AR, ARHGEF3, ARID4B, ASRGL1, ASTE1, BAG3, BCL6, BLCAP, BPIFA1,
BRD2, BRD8, BTG2, C1QB, C1QTNF3, C1R, C3, C3AR1, CCDC86, CD14, CD74, CDC25A, CDK2AP2, CEBPD, CES1, CETN2, CFB, CHCHD7, CHERP, CHTOP, CIDEC, CLDN10, CLEC2B, CLP1, CLU,
CNOT4, COG7, COL4A5, COL7A1, COX7B, CP, CRNKL1, CSF1R, CST3, CTR9, CXADR, CXCL13, CYB5R1, CYP1A1, DBP, DEFB1, DEGS1, DHCR24, DNAJA1, DNAJB1, DNAJB2, DNTTIP2, EFNA1, EGFL6, EIF4G1,
ELAVL1, EMP3, ERG28, ESR1, F8, FAM32A, FAM53C, FASTKD5, FDXR, FKBP5, FLRT3, FOXO4, FUCA1, FUS, GABRE, GADD45G, GALNT14, GALNT2, GLA, GLUL, GMPR, GPX3, GRWD1, GTF2B, HMGCS1,
HOOK2, HP, HSPA1A, HSPA6, HSPB8, ID2, IDI1, IGF1, IL6R, ING3, IP6K2, IQGAP2, ITM2C, KCTD12, KDELR1, KMT5B, KRT10, LPAR6, LTF, LYPD1, MAF, MAFB, MAOB, MCOLN1, MEIS1,
MEIS2, MFAP1, MICB, MPHOSPH10, MRFAP1L1, MSLN, MSMB, MSMO1, NAT1, NDUFA1, NDUFB7, NEFH, NEU1, NHERF1, NME4, NMT1, NR2F2, NSDHL, NSFL1C, NUCB1, NXF1, NXT2, OBSL1, ODAM, OSR2,
PAFAH1B1, PARP2, PCF11, PCNA, PDGFRL, PDZD2, PEG3, PER2, PER3, PIK3R1, PIN4, PIP, PLEKHO2, POLR2L, PPIG, PPL, PPM1D, PRKRIP1, PTGER4, QPRT, RAE1, RAI2, RARRES2, RBM8A, RBPJ,
RHOB, RNF114, RNF167, RNMT, RTP4, RUNX3, S100A8, S100A9, SAP18, SC5D, SCD, SCGB2A1, SCML1, SEC24A, SELENOP, SERPINA5, SERPINF1, SERPING1, SESN1, SFRP4, SLC25A1, SLC25A44, SLC26A2, SLC30A1, SLC6A8,
SLCO2B1, SLPI, SMG8, SPARCL1, SPINK2, SPON1, SQLE, SRRT, ST6GAL1, SYBU, TBC1D8, TCTA, TENT5A, TGFB3, TGFBR2, TGM2, TIMM22, TIMM8B, TLE1, TM7SF2, TMEM100, TMEM45A, TNFAIP2, TNFSF10, TPSAB1,
TRIAP1, TSPAN13, TUBA4A, TXNDC9, TXNIP, UBFD1, UBL5, UPF1, VSIG4, VWA5A, WFDC2, WT1, ZBTB16, ZC3HAV1, ZNF200, ZNF304, ZNF394, ZNF432, ZW10
